CDKL4
Homo sapiens, Harmonizome dataset LINCS L1000 CMAP CRISPR Knockout Consensus Signatures

cyclin dependent kinase like 4 (NCBI Entrez Gene Database, 344387)

Link: https://ncbi.nlm.nih.gov/gene/344387
Set type: gene perturbation
Association: gene-gene associations by differential expression of gene A following perturbation of gene B
Measurement: gene expression by L1000 assay

Increased expression (249):
MAP7 DLK1 HOPX SUB1 PSIP1 NPR3 CDC20 SORL1 PBX1 ANOS1 NEK2 ID1 LGR4 DDHD2 PIP5K1B NTRK2 SPA17 ITM2A ADAMDEC1 PTPRN2 AKR7A2 ASCL1 AQP4 SPARCL1 CCNA2
PTCH1 UGT2B17 TBC1D31 SNCA CD320 SERPINE2 FABP7 GSTA4 CXCL9 NTS SMARCA1 SRI IMPA2 SLC2A4RG MARCKS SLC35A5 DHCR7 PSMD10 PTPRZ1 TSPAN13 ITGB3BP DIRAS3 SI HMGN2 PEG3
NOVA1 TPD52 OIP5 LRRN3 ID4 CSGALNACT1 ARID4A TMT1A ADD3 SLC26A3 CCNE2 BIRC5 AKR7A3 GAL FXYD6 HMGB2 IKBKE GUCY2C FGFR3 PPP1CB LGALS1 THYN1 MYCN ADI1 ADGRL3
IARS2 ATG3 SH3BGRL CD48 TSPAN12 COL4A6 FBXW2 EXOSC8 NIPSNAP2 MARCKSL1 FZD5 DLGAP5 KRT20 LMO3 ANP32E TNFRSF17 CDCA4 TFDP1 HLTF SDHAF3 CLC ASH2L CXCL12 WASHC4 GOLM1
GNAQ FKTN SCGB1D2 SRSF6 TMEM255A NDRG3 FABP4 CHPT1 PSAT1 C8orf33 HADHA ABITRAM PKP2 SFRP4 TMEM168 FAM162A UBE2N BUB3 NFIB PIGB ITM2C COL4A5 RFC3 EAF2 PEX7
CHEK1 PMP2 TMEM38B AKAP7 PON2 ERLIN2 CADPS2 TCFL5 SKIC8 CCND2 NR2F1 HNRNPA3 HPF1 CCNB2 ACE2 GALNT7 TMEM14A SRGN GPM6A TRMT5 TARDBP APOBEC3B JAM2 MAGEA3 SERBP1
BCLAF1 SEH1L MIS18A PRDX4 NDUFA5 RAB11A NCAM1 MYBL1 KIF18A NAP1L2 TIA1 HMGN5 PSRC1 CIRBP ZSCAN18 ISOC1 SPARC NEK4 KLHL23 TCF21 XK HSDL2 ARL3 NQO2 RPS6KA1
PLPBP WT1 SCGB2A2 RMI1 PRMT3 ADCY2 SLC25A15 PLCB4 KIF14 PTTG1 BHLHE41 GALNT10 H2AZ2 AKR1B10 DHRS11 PXMP2 ABLIM1 FJX1 TARBP1 CENPF SEMA3C EPB41L4B MTCH2 RNASEH2B PBK
S100A7 TRIP13 SERPINI1 PUF60 H1-10 CYC1 MTHFD2L NCAPG2 CEP68 CDKN1B SKP2 PLAAT1 PRIM1 SLC15A2 GLT8D1 MSMO1 CSTPP1 SRP9 CCNF KIF1B SPAG16 GFAP CEP15 PLGRKT CYCS
TOMM34 TMEM231 SAC3D1 ABCG2 PARPBP BLM IMPACT VIM RNASEH2A CHKB HMGCS1 ACYP1 CLCA1 ELP1 S100PBP TADA2A PNMA8A XPO1 PIGN LSM4 MTA1 FOXM1 NBL1 ADAM28

Decreased expression (250):
HSPA1A CXCL8 CFB DEFB1 CRYAB SERPINA1 HSPB1 IFI27 TCN1 DKK1 TACSTD2 MX1 MAFB CYP4B1 MAP4K4 ASS1 DHRS2 TFPI2 CHAC1 H2BC5 ATF3 IFI6 HSPA6 GPNMB WFDC2
STC1 SERPINB2 TNFRSF10B THBS2 RUNX1 LGALS3BP P4HA2 HEATR1 MVP HSPB8 MX2 SPON2 CCL2 ECM1 VGLL4 EGR1 SERPINH1 CTSH DDIT3 HMOX1 F13A1 HSPH1 IL1R1 SPR TIPARP
GLRX BIK ADAMTS1 BHMT2 IGFBP2 LGALS3 H1-2 CD9 GPR137B PLAAT3 CITED2 NNMT ADIRF PDP1 POLR2D MLPH COL6A2 PLK2 CDKN1A MXRA5 TRIB3 CFI TMEM176B BTF3P11 MET
ISG15 CASP2 PDLIM4 MID1IP1 REG1A CA12 RHOB GRN MBNL2 GADD45A ALOX5 DNAJB1 CXCL1 PLIN2 TPBG CP PPP1R15A DDX42 NPIPB3 SUPV3L1 BCL3 YBX3 CTSD SLC25A46 DUSP3
IL1RN FADS3 PTPRK GALNT14 FOSL2 CCL20 NEU1 GDF15 PHLDA1 NID1 S100A9 EXT1 COL6A1 IRF9 MYO1B TIMP2 SQSTM1 PLAT LYST ITGAM STC2 JMJD6 TTR ADCY9 TMEM131L
PLAAT4 PPL GABARAPL1 AHSG PMAIP1 DEPP1 ANXA9 GULP1 POLDIP2 ACSL1 TPST2 SULT1C2 SERPING1 IFIT3 CHIC2 VDAC1 ITCH BEX4 MIR22HG GBP2 ATP6V0E1 SEPHS2 S100A10 MMP2 IL6
EZR L1CAM TSPAN1 SP100 SLC2A6 TNFSF10 AHNAK2 DCT CRABP2 ALB BCL6 MMP7 INSR CXCL6 SLC43A3 HLA-DQA1 RAB17 ELF1 G0S2 APOB LY6E COX7A1 TBC1D9 ZMYM2 MSRB1
RHBDF1 TSPYL5 SP140L FOLR1 FOSB GPRC5A FUT8 MBL2 ANPEP LOXL2 CTSL HGF MYC NKX3-1 LRPAP1 H2BC12 TUFT1 IGF1R PDE4A SLCO4A1 CTBS ATP6V1E1 SAT1 RAB13 FXYD2
PNP FMOD MITF PFKFB3 PHLDA2 IFI44 MYRF KLF9 IFI16 KRT19 SPP1 SLC2A1 LARP6 RGS3 MME SPOCK1 RTP4 SLC2A10 IRS1 ASPA CD14 BLNK AKAP8 IFI30 ZNF264
CALCOCO2 ALDH8A1 FOXO1 H2BC21 SERPINF1 SPINK1 TPD52L1 DENND2D TMEM248 S100A11 RNASE1 ALOX5AP ZEB2 GEM C4BPA CRYBG1 DIAPH1 RNF167 PELO CAPN3 ZNF91 SLN USP3 SLC2A3 CASP7
